Organism: Homo sapiens
Source: Harmonizome dataset Tahoe Therapeutics Tahoe 100M Perturbation Atlas
Set type: drug perturbation
Association: gene-drug perturbation associations by differential expression of gene following drug perturbation
Measurement: gene expression by RNA-seq

Increased expression (100):
NDRG1 VEGFA TRIO IGFBP3 LOXL2 COL6A3 KCNMA1 CADM1 SPOCK1 FN1 UBR5 PDE10A TGFBI GBE1 GOLGA4 ATP13A3 JARID2 HIVEP2 CXCL8 FNDC3B NAV2 SERPINE1 MYH9 CAMTA1 ESYT2
DPYSL2 DLG1 ARRDC3 MTSS1 SPTBN1 MRTFA CD109 SLC5A3 ADAM17 MMAB RAB6A SPAG9 BNIP3L ANKRD11 MYO9B FMNL2 COL6A1 TNS1 RABGEF1 UBA6 RERE DOCK5 SLC39A14 NOTCH2 KMT2C
NKTR HOOK2 HSPA9 SETD5 CMIP HIP1 COG5 EEF2 KDM7A TMEM165 SUCO AKT3 RASA2 ERO1A SEC24A CCNY TNKS BIRC6 CTNNA1 SMAD3 PLEC HELZ COPA SRP54 SOD2
LIMS1 PGM3 BBX KDM4C CHD1 KMT2E GRB10 RLF ZNF292 P4HB SLC6A6 MBOAT2 EIF2AK3 KDM2A FAM13A FNIP1 KIF1B RICTOR UBR2 ELL2 AGAP1 ZCCHC7 FAM219A TBC1D23 CABIN1

Decreased expression (100):
- VIM (vimentin)
- COL1A1 (collagen type I alpha 1 chain)
- GAPDH (glyceraldehyde-3-phosphate dehydrogenase)
- TMSB10 (thymosin beta 10)
- MT2A (metallothionein 2A)
- HSPA5 (heat shock protein family A (Hsp70) member 5)
- FTL (ferritin light chain)
- PTMA (prothymosin alpha)
- COL1A2 (collagen type I alpha 2 chain)
- RPS8 (ribosomal protein S8)
- ACTG1 (actin gamma 1)
- RPL35A (ribosomal protein L35a)
- DCBLD2 (discoidin, CUB and LCCL domain containing 2)
- RPS6 (ribosomal protein S6)
- CD44 (CD44 molecule (IN blood group))
- MARCKS (myristoylated alanine rich protein kinase C substrate)
- PLOD2 (procollagen-lysine,2-oxoglutarate 5-dioxygenase 2)
- ENO1 (enolase 1)
- CALD1 (caldesmon 1)
- GLIS3 (GLIS family zinc finger 3)
- LGALS1 (galectin 1)
- IER3 (immediate early response 3)
- TFPI (tissue factor pathway inhibitor)
- HMGA2 (high mobility group AT-hook 2)
- RPS19 (ribosomal protein S19)
- ASPH (aspartate beta-hydroxylase)
- RPL19 (ribosomal protein L19)
- VCAN (versican)
- TIMP3 (TIMP metallopeptidase inhibitor 3)
- IGFBP7 (insulin like growth factor binding protein 7)
- RPL12 (ribosomal protein L12)
- RPL26 (ribosomal protein L26)
- B2M (beta-2-microglobulin)
- RPL23 (ribosomal protein L23)
- RPLP1 (ribosomal protein lateral stalk subunit P1)
- RACK1 (receptor for activated C kinase 1)
- VCL (vinculin)
- LDHA (lactate dehydrogenase A)
- CALR (calreticulin)
- RPL11 (ribosomal protein L11)
- RPL36 (ribosomal protein L36)
- HLA-B (major histocompatibility complex, class I, B)
- EXT1 (exostosin glycosyltransferase 1)
- CAVIN1 (caveolae associated protein 1)
- RPS3 (ribosomal protein S3)
- PALLD (palladin, cytoskeletal associated protein)
- RPL8 (ribosomal protein L8)
- OSMR (oncostatin M receptor)
- S100A9 (S100 calcium binding protein A9)
- TRPS1 (transcriptional repressor GATA binding 1)
- LOC112694756 (uncharaterized LOC112694756)
- ALCAM (activated leukocyte cell adhesion molecule)
- RRBP1 (ribosome binding protein 1)
- TMSB4X (thymosin beta 4 X-linked)
- DPYD (dihydropyrimidine dehydrogenase)
- TPT1 (tumor protein, translationally-controlled 1)
- ANXA2 (annexin A2)
- INHBA (inhibin subunit beta A)
- TPM4 (tropomyosin 4)
- S100A6 (S100 calcium binding protein A6)
- ZBTB20 (zinc finger and BTB domain containing 20)
- YBX1 (Y-box binding protein 1)
- IL6ST (interleukin 6 cytokine family signal transducer)
- TPI1 (triosephosphate isomerase 1)
- AHNAK (AHNAK nucleoprotein)
- RPL13A (ribosomal protein L13a)
- IFITM3 (interferon induced transmembrane protein 3)
- RPL34 (ribosomal protein L34)
- PFN1 (profilin 1)
- IFI6 (interferon alpha inducible protein 6)
- PRSS23 (serine protease 23)
- EGR1 (early growth response 1)
- MBNL1 (muscleblind like splicing regulator 1)
- RAD21 (RAD21 cohesin complex component)
- PDE3A (phosphodiesterase 3A)
- TPM1 (tropomyosin 1)
- HSP90AA1 (heat shock protein 90 alpha family class A member 1)
- RPS13 (ribosomal protein S13)
- HSP90B1 (heat shock protein 90 beta family member 1)
- UQCRB (ubiquinol-cytochrome c reductase binding protein)
- RPL32 (ribosomal protein L32)
- S100A10 (S100 calcium binding protein A10)
- FTH1 (ferritin heavy chain 1)
- RPS20 (ribosomal protein S20)
- RPL28 (ribosomal protein L28)
- NREP (neuronal regeneration related protein)
- RIGI (RNA sensor RIG-I)
- RPL30 (ribosomal protein L30)
- LIMA1 (LIM domain and actin binding 1)
- CNTN5 (contactin 5)
- RPL7 (ribosomal protein L7)
- RPL5 (ribosomal protein L5)
- TMEM158 (transmembrane protein 158)
- TIMP1 (TIMP metallopeptidase inhibitor 1)
- CAV1 (caveolin 1)
- RPLP2 (ribosomal protein lateral stalk subunit P2)
- RPS21 (ribosomal protein S21)
- PDE4D (phosphodiesterase 4D)
- PIEZO2 (piezo type mechanosensitive ion channel component 2)
- CALM2 (calmodulin 2)

Set: Cinacalcet_HS-578T
Cinacalcet perturbation in HS-578T cell line (Tahoe Therapeutics)
